CRCGN013_HEPG2_24H:H22
Homo sapiens, Harmonizome dataset Carcinogenome Chemical Perturbation Carcinogenicity Signatures

pyrimethamine 5.08 um perturbation at 24 h in HEPG2 (Carcinogenome)

Set type: small molecule perturbation
Association: gene-small molecule perturbation associations by differential expression of gene following small molecule perturbation
Measurement: gene expression by L1000 assay

Increased expression (69):
- CNPY3 (canopy FGF signaling regulator 3)
- NPDC1 (neural proliferation, differentiation and control 1)
- LCN2 (lipocalin 2)
- INPP1 (inositol polyphosphate-1-phosphatase)
- IER3 (immediate early response 3)
- KIFBP (kinesin family binding protein)
- CDC45 (cell division cycle 45)
- GLRX (glutaredoxin)
- TIMP2 (TIMP metallopeptidase inhibitor 2)
- CEBPD (CCAAT enhancer binding protein delta)
- ACOT9 (acyl-CoA thioesterase 9)
- UBQLN2 (ubiquilin 2)
- PPARG (peroxisome proliferator activated receptor gamma)
- S100A4 (S100 calcium binding protein A4)
- LGALS8 (galectin 8)
- C2CD2 (C2 calcium dependent domain containing 2)
- SLC25A14 (solute carrier family 25 member 14)
- NOTCH1 (notch receptor 1)
- TSPAN4 (tetraspanin 4)
- NUDT9 (nudix hydrolase 9)
- RAB21 (RAB21, member RAS oncogene family)
- DUSP6 (dual specificity phosphatase 6)
- CBR3 (carbonyl reductase 3)
- CDPF1 (cysteine rich DPF motif domain containing 1)
- EVL (Enah/Vasp-like)
- CEMIP2 (cell migration inducing hyaluronidase 2)
- MINDY1 (MINDY lysine 48 deubiquitinase 1)
- LYN (LYN proto-oncogene, Src family tyrosine kinase)
- SSBP2 (single stranded DNA binding protein 2)
- SPAG7 (sperm associated antigen 7)
- KCNK1 (potassium two pore domain channel subfamily K member 1)
- MTHFD2 (methylenetetrahydrofolate dehydrogenase (NADP+ dependent) 2, methenyltetrahydrofolate cyclohydrolase)
- KLHL21 (kelch like family member 21)
- MVP (major vault protein)
- RALB (RAS like proto-oncogene B)
- TRIB1 (tribbles pseudokinase 1)
- KHDC4 (KH domain containing 4, pre-mRNA splicing factor)
- SCRN1 (secernin 1)
- CCL2 (C-C motif chemokine ligand 2)
- CTSL (cathepsin L)
- ITGB5 (integrin subunit beta 5)
- FBXO7 (F-box protein 7)
- CDK7 (cyclin dependent kinase 7)
- TREM1 (triggering receptor expressed on myeloid cells 1)
- CHN1 (chimerin 1)
- GOLT1B (golgi transport 1B)
- OFD1 (OFD1 centriole and centriolar satellite protein)
- TUBB6 (tubulin beta 6 class V)
- ADO (2-aminoethanethiol dioxygenase)
- EDN1 (endothelin 1)
- CGRRF1 (cell growth regulator with ring finger domain 1)
- PLSCR1 (phospholipid scramblase 1)
- MOK (MOK protein kinase)
- SQOR (sulfide quinone oxidoreductase)
- BPGM (bisphosphoglycerate mutase)
- CASC3 (CASC3 exon junction complex subunit)
- CDKN2A (cyclin dependent kinase inhibitor 2A)
- PRKRA (protein activator of interferon induced protein kinase EIF2AK2)
- DDX10 (DEAD-box helicase 10)
- YIPF3 (Yip1 domain family member 3)
- PHLDA2 (pleckstrin homology like domain family A member 2)
- NPC1 (NPC intracellular cholesterol transporter 1)
- PIP5K1C (phosphatidylinositol-4-phosphate 5-kinase type 1 gamma)
- BECN1 (beclin 1)
- MRPS10 (mitochondrial ribosomal protein S10)
- UTP6 (UTP6 small subunit processome component)
- SLC35A3 (solute carrier family 35 member A3)
- HLA-DRA (major histocompatibility complex, class II, DR alpha)
- LOC124907782 (dual specificity protein phosphatase 22)

Decreased expression (105):
- GNAS (GNAS complex locus)
- NT5DC2 (5'-nucleotidase domain containing 2)
- CDC20 (cell division cycle 20)
- ISOC1 (isochorismatase domain containing 1)
- PSRC1 (proline and serine rich coiled-coil 1)
- FABP5 (fatty acid binding protein 5)
- CCDC86 (coiled-coil domain containing 86)
- AURKB (aurora kinase B)
- CD320 (CD320 molecule)
- ICAM3 (intercellular adhesion molecule 3)
- FGFR4 (fibroblast growth factor receptor 4)
- NFKBIA (NFKB inhibitor alpha)
- ST6GALNAC2 (ST6 N-acetylgalactosaminide alpha-2,6-sialyltransferase 2)
- CEBPA (CCAAT enhancer binding protein alpha)
- DNTTIP2 (deoxynucleotidyltransferase terminal interacting protein 2)
- RPS4Y1 (ribosomal protein S4 Y-linked 1)
- FASTKD5 (FASTK mitochondrial RNA regulator 5)
- COG4 (component of oligomeric golgi complex 4)
- NRIP1 (nuclear receptor interacting protein 1)
- PCNA (proliferating cell nuclear antigen)
- MAP7 (microtubule associated protein 7)
- OXA1L (OXA1L mitochondrial inner membrane insertase)
- HSPB1 (heat shock protein family B (small) member 1)
- UBE3C (ubiquitin protein ligase E3C)
- ABCB6 (ATP binding cassette subfamily B member 6 (LAN blood group))
- DNAJA3 (DnaJ heat shock protein family (Hsp40) member A3)
- HACD3 (3-hydroxyacyl-CoA dehydratase 3)
- LRPAP1 (LDL receptor related protein associated protein 1)
- MRPS2 (mitochondrial ribosomal protein S2)
- RPS5 (ribosomal protein S5)
- CCNB2 (cyclin B2)
- DDIT4 (DNA damage inducible transcript 4)
- YME1L1 (YME1 like 1 ATPase)
- ANKRD10 (ankyrin repeat domain 10)
- TRAP1 (TNF receptor associated protein 1)
- EGF (epidermal growth factor)
- CASP3 (caspase 3)
- RXYLT1 (ribitol xylosyltransferase 1)
- KIF14 (kinesin family member 14)
- MYBL2 (MYB proto-oncogene like 2)
- LDHD (lactate dehydrogenase D)
- INTS3 (integrator complex subunit 3)
- MELK (maternal embryonic leucine zipper kinase)
- NISCH (nischarin)
- NCAPD2 (non-SMC condensin I complex subunit D2)
- JAM2 (junctional adhesion molecule 2)
- P2RY2 (purinergic receptor P2Y2)
- MAP4K4 (mitogen-activated protein kinase kinase kinase kinase 4)
- RYR3 (ryanodine receptor 3)
- PYGL (glycogen phosphorylase L)
- LGALS12 (galectin 12)
- ELAVL1 (ELAV like RNA binding protein 1)
- BBS1 (Bardet-Biedl syndrome 1)
- BAX (BCL2 associated X, apoptosis regulator)
- GLP2R (glucagon like peptide 2 receptor)
- PAFAH1B3 (platelet activating factor acetylhydrolase 1b catalytic subunit 3)
- NLRP2B (NLR family pyrin domain containing 2B)
- DDX3Y (DEAD-box helicase 3 Y-linked)
- RUVBL1 (RuvB like AAA ATPase 1)
- CUL1 (cullin 1)
- TCHH (trichohyalin)
- GTF2IRD2B (GTF2I repeat domain containing 2B)
- NENF (neudesin neurotrophic factor)
- RAPSN (receptor associated protein of the synapse)
- CNGA3 (cyclic nucleotide gated channel subunit alpha 3)
- ZIM2 (zinc finger imprinted 2)
- TENT5A (terminal nucleotidyltransferase 5A)
- TMEM109 (transmembrane protein 109)
- SPHK2 (sphingosine kinase 2)
- RAI14 (retinoic acid induced 14)
- POU3F2 (POU class 3 homeobox 2)
- HSD17B10 (hydroxysteroid 17-beta dehydrogenase 10)
- SYCP1 (synaptonemal complex protein 1)
- MEN1 (menin 1)
- CXADR (CXADR cell adhesion molecule)
- KHDC1L (KH domain containing 1 like)
- PRAMEF13 (PRAME family member 13)
- SLC2A9 (solute carrier family 2 member 9)
- RNF32 (ring finger protein 32)
- KRT37 (keratin 37)
- CCNB1 (cyclin B1)
- CCNA2 (cyclin A2)
- ONECUT2 (one cut homeobox 2)
- STUB1 (STIP1 homology and U-box containing protein 1)
- DPPA4 (developmental pluripotency associated 4)
- RPL27A (ribosomal protein L27a)
- CDK4 (cyclin dependent kinase 4)
- LECT2 (leukocyte cell derived chemotaxin 2)
- VAT1 (vesicle amine transport 1)
- SLC29A2 (solute carrier family 29 member 2)
- ZNF586 (zinc finger protein 586)
- AMELY (amelogenin Y-linked)
- CATSPERB (catsper channel auxiliary subunit beta)
- RPGRIP1 (RPGR interacting protein 1)
- ZFY (zinc finger protein Y-linked)
- ZXDB (zinc finger X-linked duplicated B)
- TESMIN (testis expressed metallothionein like protein)
- AQP4 (aquaporin 4)
- ZNF287 (zinc finger protein 287)
- EFR3B (EFR3 homolog B)
- RGSL1 (regulator of G protein signaling like 1)
- PLK1 (polo like kinase 1)
- PSME2 (proteasome activator subunit 2)
- VASH2 (vasohibin 2)
- KRT35 (keratin 35)
